Organism: Homo sapiens
Source: Harmonizome dataset NIBR DRUG-seq U2OS MoA Box Gene Expression Profiles
Set type: drug perturbation
Association: gene-drug perturbation associations by differential expression of gene following drug perturbation
Measurement: gene expression by RNA-seq

Increased expression (28):
- SMPD3 (sphingomyelin phosphodiesterase 3)
- RPS29 (ribosomal protein S29)
- DEXI (Dexi homolog)
- S100A10 (S100 calcium binding protein A10)
- CLPSL1 (colipase like 1)
- MMP24OS (MMP24 opposite strand)
- TAF9B (TATA-box binding protein associated factor 9b)
- ATP5ME (ATP synthase membrane subunit e)
- TAF10 (TATA-box binding protein associated factor 10)
- FAM177B (family with sequence similarity 177 member B)
- DUT-AS1 (DUT antisense RNA 1)
- SHD (Src homology 2 domain containing transforming protein D)
- RPL37A (ribosomal protein L37a)
- NPIPB6 (nuclear pore complex interacting protein family member B6)
- RPL35A (ribosomal protein L35a)
- ARHGEF40 (Rho guanine nucleotide exchange factor 40)
- BCL2L1 (BCL2 like 1)
- SPTBN4 (spectrin beta, non-erythrocytic 4)
- NDUFB10 (NADH:ubiquinone oxidoreductase subunit B10)
- ITGB1 (integrin subunit beta 1)
- TMA7 (translation machinery associated 7 homolog)
- RPS27 (ribosomal protein S27)
- PLA2G6 (phospholipase A2 group VI)
- ANKRD34A (ankyrin repeat domain 34A)
- VAT1L (vesicle amine transport 1 like)
- PQBP1 (polyglutamine binding protein 1)
- INSL4 (insulin like 4)
- BOLA2B (bolA family member 2B)

Decreased expression (1352):
SUPT5H, GOSR2, CHTOP, PACSIN2, TMEM167A, FLII, COMMD3, LAPTM4B, PTMA, METTL17, TOMM34, TAF11, AP3D1, MUSK, PIMREG, FEN1, SYNGR2, CITED2, PRR11, MRPL55, RIPOR1, MRPL12, IPO5, MRPL17, PARD6G,
GLRX5, SSRP1, UBE2R2, RHBDD2, SRSF9, ISCU, NELFCD, MT1X, USP14, POGK, TTC1, LAMA5, ASB1, MYO19, SLC25A21, RHOG, CDK5RAP1, MICU1, PLEKHB2, MRPL43, SPATS2, MSRB2, NSMCE2, WBP11, HNRNPU,
TRAPPC2L, HNRNPA3, TINAGL1, EXOSC7, GNA12, ZNFX1, MPC1, CTSB, SLTM, CBR1, LOXL1, OXSR1, EXOSC1, PPP1R7, LRRFIP2, ARL8B, TRMU, PRPF6, SPCS3, SIRT7, PRMT5, HBP1, NUMA1, MESD, CAMK1,
FOXK2, VGLL4, CCDC51, SCRN2, TMEM109, ARL4C, UQCC1, POLR3K, ATP6V1E1, CDC27, SPAG5, TGIF1, CSTF1, TTL, ARF6, CCDC3, KCTD20, COX7A2L, ERBIN, MANBAL, ID1, BCKDK, LINC02762, FBXO9, FKBP1C,
GRB2, GJD3, RBBP7, GLRX, VPS35, APEX1, USP7, NISCH, ASAP1, VAT1, MPZL1, MRPS9, UBE2K, RAB8A, KCNN4, SGCB, YWHAH, ZNF511, RAB10, TSTD1, PTGES3L-AARSD1, PDAP1, ALOX5, SNAPC5, CYB5B,
NPRL3, CLEC11A, BAZ1B, TACC1, MXD3, GDI2, RPL21, NDRG1, RTL8A, ABCF1, JMJD8, CAPRIN1, SYNGR3, PPP2R2D, NOAZFP, DBI, SNRNP200, FOXD1, CENPO, HAUS4, TIMMDC1, CHERP, IDH2, CENPB, RPL6,
TRIM58, BUB1, QRICH1, ATP5F1D, PUF60, PRKAB1, SERF1A, DHPS, CYFIP1, YY1, TSPYL5, ARHGEF39, MPRIP, FBXL15, SLBP, LIN7C, CBX4, ANXA8L1, SNX5, HAUS8, MRPL54, KLHL42, POLE3, SUPT7L, TRIP13,
COMTD1, P3H1, SAP18, DDX49, RANGRF, TLNRD1, ITCH, G3BP1, PHLDB2, MANEAL, UBE2A, PXDN, DERA, NARS2, UNC13D, TRAM1, BLMH, CRABP2, SPSB3, OSGEP, KIF23, BCL7B, DEGS1, TAFA5, HENMT1,
PHLDA3, AGO2, ADNP2, TMCO1, HNRNPR, SAT2, NAGK, RNF220, TUSC2, SYNCRIP, CSAG3, FHOD1, ESPL1, POMGNT1, PPP2CA, TMED1, TP53, DR1, TM7SF3, CCDC24, CYTL1, ELOVL1, CCS, SNX1, SIRPA,
RRP36, SMIM13, SPG21, SF3B1, CDCA2, POLR2B, RECQL4, MAGI1, AAMP, NKAPD1, HNRNPM, SELENON, DHX36, PRPF38A, SLC1A4, AAR2, MAEA, GXYLT2, IST1, CDK11A, SUPT16H, DAZAP1, ATP6V1G1, TATDN1, LRRC42,
PTK7, MANF, ARPP19, DDX56, MKNK2, HSPA8, DTD1, NRM, SELENOS, PCGF5, COQ9, NIT1, TIMELESS, SP100, LANCL2, ATPAF2, MICALL2, ZBTB25, NUP98, PPY, ADGRG1, ATAD5, IGF1R, GALNT2, FKBP3,
TMEM39B, LTBR, STRN4, MAGEA3, PRCC, CAMK2G, RBSN, KCTD10, UBL7, TM2D3, CLCC1, SPPL3, ORAI2, PSEN1, RPL10A, RAB22A, WBP2, GPN2, LHPP, SLPI, GEMIN4, MVB12A, TTI1, SENP2, TBC1D10B,
RBM19, PABPC1L, SLC19A1, SAP30L, FIGN, SH3BP4, MED16, BRD4, SPSB1, F2R, B4GALT1, CDC42EP3, CCDC80, ALKBH5, GLYAT, ZFAND5, LBHD1, ARFGAP3, PDZD11, ASPHD2, SMUG1, UBFD1, THOC7, GGA2, TXNL4B,
FGFR2, CDK10, GART, SH3GL1, ARMC6, GPNMB, TULP3, CDKN2C, EFR3A, SLC30A5, PLPP2, CHAMP1, INTS5, SAAL1, CENPH, GMFB, IAH1, FSTL3, ARMCX2, TGFBR2, CFL2, TRMT5, TMEM14C, PMPCB, RGS10,
ITGAV, GPR176, ELOF1, MAP2K3, SNX24, PPP2R2A, RETREG3, ALDH3B1, STK17A, MED29, TMEM59, IRGQ, HDAC2, SERTAD1, TMED4, MBD5, SH3GLB1, EXOSC2, NCKAP1, ESD, LASP1, USP1, PPM1A, PI4KB, EMB,
CRADD, IP6K2, TPT1, WDR74, VPS4B, EXOSC10, DNAJC25-GNG10, PRKAR2A, ENC1, SRP9, RBM28, COASY, TXLNA, MIS18A, ANKLE2, SYT17, FAM107B, KPNA6, ELP3, ZFYVE21, EIF3L, CALM1, NEIL2, XPNPEP3, USP24,
BMP1, SH3BP5, FANCI, NPR2, TNFAIP8L2-SCNM1, CTNNBIP1, WWC2, TOPBP1, SCLY, MROH1, AQR, UACA, RMP64, CDC42EP4, PJA1, CLTC, DCAF4, TBC1D25, RBFOX2, RNF213, GGNBP2, MKRN2, ANP32A, WDR59, ATP6V1H,
ZC3HAV1, BNIP3L, CLIP3, KCTD9, ARHGAP10, GTF2H2, USP33, MRPL35, USP3, CCNB1IP1, UBALD2, CNOT9, CMAS, HAGH, GOLPH3L, RWDD2B, DSN1, PNO1, GAS2L1, PRPF4, SMC4, TMEM147, EXOC7, TPD52L2, MELK,
KLHL12, SLC48A1, PTP4A2, ENOPH1, PHAX, MON1B, SEC23A, SERINC3, ZMYND8, PIP5K1A, ETF1, TRIM11, HEXIM1, RSU1, TMEM70, KLC1, YBX3, UBE2Q2, TAF3, RNF167, ERAL1, ITM2C, CREB3L4, RAB2A, BRD9,
IGBP1, ZNF544, PPP6C, ACTR1B, UNC119B, CDKN1B, TMEM14A, EIF5A2, LPCAT1, DRC10, SPNS1, NUP42, ILK, GNL3L, PLK1, IGFBP7, NDUFS1, RNF8, REEP5, DDB2, GABRB3, KANK2, CACNB3, MAGEA6, FOXJ2,
NEDD8, CRLS1, BCL2L2-PABPN1, HNRNPLL, PRPF38B, HOOK3, KRTAP2-3, VARS2, RNASE7, SQLE, SLC2A1, ASB6, FAF1, PLK3, INTS9, DCPS, DESI2, ANKRD39, PPP4R1, MRPL53, CHRAC1, RHOA, CMTM8, HP1BP3, TBC1D24,
HOMER3, TAF1C, PGK1, GSTM3, C19orf81, GLT8D1, BPTF, TIA1, EIF4G2, TNFAIP1, SNX12, YAP1, PPFIA1, ADIPOR1, NAA40, USF2, MYO18A, PIP4K2B, TMEM87A, RNF7, ECHDC1, ARL2BP, RND3, SEC61A2, ERCC6L,
CMTM3, SPC25, MED14, SDF4, CPSF6, GNL3, ACOT2, PEF1, UROS, TCTN3, TCEAL4, CHML, TYMS, CIAO2A, BACE2, RCE1, CTXN1, LYPLA1, WRNIP1, HTRA2, C1QL1, NDC1, NQO2, EMC4, FXR1,
RBM22, TWF1, R3HCC1, TANGO2, TIMCC, PSMB4, DCUN1D2, FUNDC1, SUPT6H, PLIN2, TRIM26, MAP1LC3B2, ERLEC1, PREPL, ZDHHC18, SLC35E1, TLN2, RNF149, EEF1AKMT4, GANAB, LPCAT3, DHX16, C6orf89, RNF217, NSD3,
SLC2A8, CCDC34, SYTL1, INTS14, NUP43, RRAS, HAPLN1, PPIL1, GLTP, JDP2, NOMO2, PDGFA, SIPA1L1, SEPTIN8, MZT1, NPDC1, ILF3, RNASEK, EIPR1, EPB41L3, PPP1R8, LZIC, LAMP2, CAMK4, CYB561D2,
GM2A, TRPM4, KLF6, MAGEA8, RCAN3, CERK, B4GALT7, CMBL, BET1, CCAR2, AFF4, VMA22, METTL4, CFAP58, TTC17, ADI1, PLEC, TCEAL2, IFNGR1, DNAJC19, SRPRB, VANGL1, IGFBP5, GALNT10, U2SURP,
LAS1L, THAP7, CTDSP2, TMEM37, EXTL2, GSDME, LRRC41, WDR76, BTG3, RANBP1, EAPP, CCT6A, STK24, DPH2, DHX32, TCFL5, GRPEL1, USP28, CENPT, COPZ2, NSMCE3, TCEAL8, MAT2A, GORASP2, HBEGF,
SLC25A15, SFPQ, NFIB, ELAC2, CLTA, PRKAG1, MIF4GD, RRP12, SURF2, RBMX2, MRAS, CTDSP1, TCTA, TRAPPC12, DOLPP1, IDE, TEAD3, USP32, TOP2B, WARS2, DNTTIP2, OAT, RAVER2, KNOP1, FBXO42,
GCFC2, CSNK1G1, KIFC1, ANKRD13D, BCCIP, PDCD2L, PNPO, VKORC1, STOM, BMPR2, MRPS18B, GABPB1, SRPK2, RPS8, PSMB5, AIFM2, AGPS, DCP1B, EIF1, CYSTM1, PYGO2, VPS26B, PICALM, CAPZA2, PPP1R2,
RGL2, DPP8, PKN1, DCAF12, RNF10, NEURL1B, ANO2, IFT52, MTURN, DUS2, CWC25, GNAI1, CISD2, NR1D1, PRCP, TCOF1, TMEM200C, MUL1, DCTN1, SPIDR, LOX, ERCC8, NCOA3, SLC35D2, HMOX1,
GMEB1, AURKB, UBE2W, ACO2, LETMD1, RAN, ESYT1, EMP3, SERBP1, MOB4, MAP3K7CL, RPL11, CCDC97, VPS35L, KLHL2, NDFIP1, BTBD7, HMBS, GPANK1, PLEKHG2, SLC31A1, LRRC58, RSF1, CCBE1, SERPING1,
EFNA3, GABARAPL1, DNAAF5, CARS2, TMEM120B, GYG1, CALML4, ADD3, GRK3, LRRC23, PCLAF, AP1B1, FCGRT, C1orf52, MNT, SLC9D1, FECH, CAP1, ST13, ANAPC16, FAM234A, SPARC, PTPN2, METTL1, RPL7L1,
PRPSAP2, LRRN1, NUDCD1, SRPK1, TPGS2, FAAP24, MYCBP, CNOT8, TLCD3A, METTL5, DTX3, EIF3K, SEC31A, HNRNPH3, GLYCTK, SYDE1, TNRC6A, MTERF1, CHD8, PHLDA1, PIP4K2C, AACS, PMEPA1, RNPS1, ALKBH2,
SYNJ2, CDC25C, VDAC2, DDX39A, TWNK, TPR, HAUS2, OGDH, CD44, UBE2E3, UFC1, ARHGEF26, SLC25A28, SEC23IP, MFN1, TENT4A, CTCF, EFNA1, ENOSF1, ANKH, SMAGP, PKN2, SHARPIN, SENP5, AMZ2,
SLC66A3, SNN, ETV4, TIPE1, CHAC2, HMGB3, SYTL3, IFI27L1, NADK2, PARP9, STAU1, SLC33A2, TPM3, DPH3, TSLIG2, EXOC5, PPP2R5D, EPB41L2, ASS1, CHST14, GNAS, DPEP3, BIN3, RPL4, GTF2H5,
HNRNPH2, CPSF7, HUS1, TEX30, SMARCC1, KIF20B, LIN9, NOB1, VMA12, TYW2, RRP8, ZNF473, HUWE1, LYPD6, LRRC3, HOXB3, HDDC3, CHMP1B, HHAT, RFWD3, WAC, DUSP14, PRMT2IP, FAM20B, GPS2,
HIBCH, SOWAHC, DAGLB, KREMEN2, RNF11, RBBP6, SND1, LDHD, TMEM255B, COPRS, SEC13, COL5A1, CPPED1, CDKN1C, TXNDC11, CCNA2, C18orf32, RDX, LYRM7, UBE2G2, ATP5F1B, RNF20, SDHAF1, SMIM44, ELAC1,
FGFR1, SPRYD4, HCFC1R1, DNAAF2, PPP5C, AP1G1, GINS3, REPS1, KHNYN, NOL6, NOL7, PRPF40B, CCDC112, MAFF, CHAF1B, FLYWCH1, CCDC62, PCNX1, ADORA2B, VKORC1L1, MOSMO, RTKN2, KIAA0319L, KAT8, AK1,
LOXL4, CALN1, USP20, DGUOK, CNNM3, SAFB2, GIT1, COPG1, TMBIM1, AP5M1, NOL8, EHBP1, EIF3C, LIX1L, TUSC1, ACSS2, PLEKHA8, DYSF, YEATS2, FBXO11, AEBP1, RAB1B, MAP3K7, EML4, PEX16,
TEX264, MTO1, CNST, ZNF232, GPC4, VTI1A, ALDH3A2, PDE6D, WDR3, TBL1XR1, RANBP9, MKRN1, CENPVL3, GXYLT1, TMEM53, WDR77, KPNA4, CDS2, AASDH, DNAJB6, DHRS4L2, COPS5, SDSL, RBMS1, TSLIG3A,
GAA, BAD, FSTL1, C12orf75, TRMT61B, ING1, OGFOD1, TRMT6, SURF4, KIF5B, UBE2G1, PKNOX1, TMEM164, VIM, PPT2, SHMT2, PTCD3, ING4, AOPEP, SLC6A4, CHMP6, SEMA4B, CCNG2, CNIH1, PRELID1,
MYO5B, GINS1, SEC22A, MRPS27, TRADD, ERGIC3, LRRC37B, STN1, UBE2Z, MARCKSL1, FHL2, RXRA, NRAS, ARMC8, CCDC6, NR1D2, SAR1B, SMIM15, RBM18, GID8, CRLF3, SMOX, STAM2, HIBADH, NKTR,
MAD2L1BP, NR1H2, BORCS8, GLOD4, LDHA, PUM2, DHRS2, FLNC, TIMP2, UBA2, MAPK1IP1L, DLC1, ACACA, RGS3, SSH3, EFNA4, EHD3, DEAF1, WRAP53, VBP1, SELENOO, INPPL1, EEF1A1, KIFC2, CHCHD5,
PLIN3, NANOS1, RABGGTA, PTPN13, PRKD2, AK2, EZH2, LDHB, ASMTL, AKAP12, FMNL3, MECR, DNM1L, PLAA, USP37, NR2C2AP, OGG1, DEDD, POMZP3, EFEMP1, TMED5, SATB1, NNT, DVL2, CINP,
MCM3, CCDC124, MRPS5, PEX13, NCOA4, ZNF528, NUPR1, MAST3, FKBP14, ZNF3, UHRF1, ZBTB14, B3GALT6, SGTA, IMPA2, UNK, RRM2, TPMT, TRIM7, SAMD4B, EIF4EBP1, TMEM184C, POLL, CCDC25, SLC50A1,
COG8, PLAU, EIF4EBP2, ARHGEF19, GRID1, THAP3, PRMT1, FOXN3, DDAH2, UXT, P4HA2, BBIP1, SMAP1, ABLIM1, DUSP16, TSHZ3, STARD3, RAB39B, DTYMK, NCAM1, SEC62, NCBP2AS2, RPL7, PLBD2, CHORDC1,
NUDT14, RPRD1B, ACAA2, FLYWCH2, SLC27A5, VMP1, ALS2, FAM217B, SELENOW, RFTN1, OSBPL10, RHOBTB1, GLI3, DROSHA, NCAPG, TIAM2, PFDN1, EPS15, VPS26C, PXMP4, MAGEA1, SMIM19, FOXK1, NADK, SLC35E2B,
TMEM50B, C6orf15, YY1AP1, ORC3, ADAM19, CAB39, ATP11A, EHMT1, LYPD1, DAAM2, EDEM2, RNF187, ZNF827, CCSER2, SC5D, POTEF, TFAM, IER2, SCD, EIF4G3, EEF2, URGCP-MRPS24, ILRUN, KLHL5, GPBP1L1,
PRKACB, SOD1, ARMH3, PPIL2, ANKRD17, PNPLA8, KLHDC10, OSBPL8, CTSD, SCGB1D1, TCAIM, AP3S1, SAMHD1, THUMPD2, GTF3C1, ATG2A, PROSER2, NFE2L1, RAI1, DUSP7, ZNF22, GMCL1, TM9SF4, SMARCB1, PLA2G15,
DDX3X, TOX4, NBPF12, IFNAR1, MPHOSPH9, SMIM8, POMT2, PRXL2C, SPACA9, TSC1, TBC1D14, PIDD1, RASSF1, TKFC, WWP2, SNIP1, DUSP2, MAP4K5, BCAP31, DAXX, ZMAT5, UNG, PIGH, ALG3, MSMO1,
TMOD3, FBXO17, HINT1, TULP4, CEP89, FBXL18, COA6, IGF2R, FOXF2, ZNF428, SLC38A2, POLR2M, TCHP, HNRNPUL2, ACLY, RAB5A, EXOSC3, RALA, JAGN1, MRTFB, ZNF688, NFKBIE, TIMM8B, FDX1, ALAD,
TMEM14B, FAM131C, PIGO, CNOT7, MAZ, MISP, HIRA, CIC, PIGV, AUNIP, BACH2, RAB34, BTBD3, CNN1, PDSS1, PPP3CB, NPFFR2, IL13RA1, CSTF2T, YIPF4, TMEM106B, NDUFS6, RPS10, STK11, SPRED2,
EIF2S3, FNDC3B, ZNF33B, GPSM1, MAPK9, STK17B, NDUFB5, MVK, PDF, SLC43A3, CDC42BPB, DGCR8, MTMR12, TMEM11, RLIM, YPEL1, RBM42, RPS3A, BTN2A1, ROCK1, COX4I1, GADD45A, SART3, IFI30, GALE,
NCAPD3, RPS4X, AUTS2, PRDM2, NR2F2, AMOTL2, FAM168A, EPDR1, TLE3, UBAP2, SHFL, ETS1, BBX, POLI, EPB41L1, PHF19, YIPF6, ZNF33A, RGS9BP, METAP1, SEC14L3, UBXN11, RNF123, TMEM39A, DHDDS,
ZSWIM6, NSF

Gene set: BC-61-BE07_0.1uM
Dose=0.1uM, Dithiipin-1,1,4,4-tetroxide analogue 7, Galanin GAL1 Antagonists targeting GALR1 (Novartis, 9947811)
Link: https://pubchem.ncbi.nlm.nih.gov/compound/9947811
